Organism: Homo sapiens
Source: Harmonizome dataset LINCS L1000 CMAP CRISPR Knockout Consensus Signatures
Set type: gene perturbation
Association: gene-gene associations by differential expression of gene A following perturbation of gene B
Measurement: gene expression by L1000 assay

Increased expression (250):
HSPA1A CDKN1A F2RL1 CA2 VAMP8 TUBB2A IGFBP2 CEMIP ADM ITM2C CXCL8 MAL PHLDA2 BAMBI TXNDC9 SNHG32 ATF3 CD55 ABLIM1 DDIT3 HSPB1 GULP1 S100A10 ASNS KLF6
SYNE3 BEX4 ETFB ISG20 CHAC1 TNIP1 NVL CAMK2N1 ODC1 ASS1 SLC7A11 NPIPB3 IER3 LGALS4 PITX3 FABP5 DNAJB1 EGR3 NPDC1 ANXA2P2 TCL1A DMTF1 SARS1 SPINT1 POLR2I
FLT3 EEF1A2 RCAN1 CLTB TTC39A MVP SPINT2 HMOX1 SH3TC1 KHDRBS3 P4HA2 GOLT1B MUC2 SKIC8 DDT GADD45A BIK TFRC SLC1A1 SPINK4 CA12 PPP1R15A BMP2 TUBB2B ANXA2
SLC67A1 PYCARD RFNG CD9 ABCG2 MAFF EIF2S3 E2F2 KRT20 UCP2 BUD31 CST1 S100A14 MEN1 AKAP9 TNFAIP3 XIC SINHCAF GPA33 BLNK PSAP SEMA3B ISG15 DEFB1 COXFA4L2
CLDN7 H1-2 TSC22D1 JUP PXDC1 IKBKE CYB5A ZG16 EGR1 ID3 SPRY4 DHRS2 PROM1 ENOPH1 SLC18A1 SERPINB1 RMDN1 TIPARP CGRRF1 ADPRM SMAD3 ACP1 MOSPD1 RPL36 YBX3
CTSD VDAC2 TRIB3 CD52 CD79B DNTT LILRA4 SNCA RETREG1 RNH1 REG1A AHCY H2AC6 NDUFB7 LMCD1 EEF1D ZC2HC1A PPDPF COX7A2L CEBPG TRAPPC2L R3HDM4 EEF1B2 SMAGP LIAS
EIF3H JUNB OXA1L EIF5A CLCA1 FXR1 MRPS16 ZFAND1 RPL14 SGCE RPS27L RSL1D1 LEFTY1 UBE2E3 GOT1 RAP1GAP2 CCNB1IP1 KLF4 FAR2 GYPC PXDN EVI2A ORC4 TEX10 NRCAM
MXD4 CAPG GAMT MRPS10 TMEM14B DDIT4 CHIC2 DLK1 DNAJC6 RNASET2 LCK TP53I3 SST LPIN1 CDKN1C STMN2 EIF3F CAB39 RIOK3 GDF15 PSMA6 MYL6B MAP1LC3B PEG10 PMAIP1
MRPL18 ANKRD28 NDRG4 SELENOW GUK1 OSER1 SULT1B1 RPP40 ATP6V1D RRAGD LYRM4 HEBP2 EZR ESRP1 NPTX2 PDCD4 TPRKB CLIP2 ARHGEF28 KRT19 PRSS3 LIF MDK CNOT4 ZNHIT1
C3orf52 DEPP1 RHCG NDUFB5 MCL1 FGFR1 AKIRIN1 GLRX5 ZNF721 INHBA IGBP1 FOSL1 DNAJB9 SERPINB2 TACC2 TAF10 NEU1 RRP12 COX5B MRPS18A SERPINB6 TM7SF2 BCAS3 TES RHBDF1

Decreased expression (248):
PCNA, KIF20A, TYMS, IGF1, RNPS1, CYP1B1, PBX1, CPB1, LTF, MMP7, CADPS2, NPM3, NFIB, FEN1, SORBS1, KRT17, AGTR1, TCN1, CAV1, AZGP1, GABRP, SFRP1, CP, GRIA2, DMD,
GAS1, ACSL1, MPZL2, MCM6, SKP2, CHRDL1, NTRK2, BCHE, RBPMS, NR2F1, SUB1, FBLN1, MGP, GOLM1, MCM2, TRIP13, BTBD3, RPS6KA5, GNE, DHFR, PIP, NIBAN1, KANK1, SUV39H1, TACSTD2,
CEACAM6, CEACAM1, DPYD, TMEM158, C5AR1, PRC1, CEP55, COL3A1, GBP1, TNFAIP6, CSRP3, MEIS2, GINS1, ADARB1, AQP9, QKI, MECOM, COL5A2, LMNB1, DCN, TNFSF13B, COL14A1, CCR1, SLCO1B3, CALD1,
PCLAF, SNRPB, CAVIN1, HSD17B6, HOPX, MET, EFEMP1, EGFL6, TIMP3, DUT, G0S2, NDC80, RXRA, CD14, NIPSNAP2, GSTA1, RARRES1, ADH1B, DPYSL3, DMXL2, NID1, ANPEP, CES1, LUM, UAP1,
POSTN, KCND3, FNBP1, PDLIM3, CELSR1, PAXIP1, KANK2, TAGLN, ZW10, SAMSN1, SLC1A3, SRGN, CAV2, ATMIN, MRTFB, PDGFC, SETBP1, ICMT, NUDCD3, PLTP, HNRNPA2B1, CD320, ATP1A2, TOP2A, ELOVL5,
MTCL1, ITGAM, DPT, FCGR2A, SMARCA2, MFHAS1, FABP4, SNX10, CBX1, TPSAB1, FANCI, FXYD1, KIF11, CDC42EP3, JCHAIN, FOXM1, RRM2, CCNB1, ADGRL2, BRCA1, CCND2, FGR, DCLK1, OAS3, NACC2,
IL33, CNR1, SNX1, C7, CDK14, TBC1D9B, SFRP4, GINS2, TGFB1I1, ANP32E, ITM2A, ASPN, DIXDC1, NPY1R, SPARC, CNN3, TRAPPC3, HMGB2, KRT23, SMCHD1, ITGBL1, AOC3, MFAP5, C1R, PDE4A,
HNRNPR, PCSK5, S100A9, NCAPD3, RDX, INSIG1, NOTCH2, SOX9, FCGR2B, FAM3C, NSDHL, MARCKS, SLC16A1, CEL, ALDH1A2, CYP2B6, CFB, MANSC1, MAF, PTP4A2, RERE, ADAM9, EIF4G1, PLN, EPHA3,
EIF1AY, NTS, ANO1, TBC1D9, CRTC3, RGL1, CCL4, FCGR3B, GPRC5B, ARHGEF12, LAMA4, F8, OGN, PALMD, BIRC2, MEST, CFI, MAML1, ZNF532, LYN, SCGB1D2, DNAJA3, APMAP, ZWINT, CCL8,
PGAM1, FBN1, PER3, GLYR1, AKAP7, TIMELESS, CAMKK2, CTSK, POGLUT2, MYH11, CFH, MAN1C1, COL5A1, SEC24D, S100A2, PLS3, S100A12, TK1, CCNA2, MECP2, SORD, RIN2, LY6E

Gene list: TCF4
transcription factor 4. This gene encodes transcription factor 4, a basic helix-loop-helix transcription factor. The encoded protein recognizes an Ephrussi-box ('E-box') binding site ('CANNTG') - a motif first identified in immunoglobulin enhancers. This gene is broadly expressed, and may play an important role in nervous system development. Defects in this gene are a cause of Pitt-Hopkins syndrome. Multiple alternatively spliced transcript variants that encode different proteins have been described. [provided by RefSeq, Aug 2011] (NCBI Entrez Gene Database, 6925)
Link: https://ncbi.nlm.nih.gov/gene/6925
